Organism: Mus musculus
Source: Enrichr library TF-LOF Expression from GEO
Set type: genes differentially expressed after knockdown, knockout, mutation or overexpression of the named gene
Resource: http://www.ncbi.nlm.nih.gov/geo/

Up-regulated or higher (170):
208185_X_AT, 217215_S_AT, A4galt, Abca1, Abca4, Actc1, Actr1a, Add3, AF052103, AF339787, AI435747, AK024455, AK024561, Aldh1b1, Ano3, Ap3d1, Aplp2, Apoc4, Aqp9, Arhgap25, Arid4b, Atf6b, Atp2c1, AU146999, AU148255,
AW975117, B3galnt1, B3gat3, Bmp8b, Bptf, C1galt1c1, Ca12, Ca4, Camk2b, Cat, Ccl19, CCT8L2, Cd28, Cebpd, Celsr2, Cenpm, Chrna3, Chrng, Clcn1, Cldn18, Cntln, Col4a3, COPG2IT1, Coq7, Crisp1,
Csf2rb, Cyp19a1, Dazap2, Dcaf1, Ddx3x, Dkk3, Dlgap2, Dlk2, Echdc3, Ephb1, Ern2, Erp44, Fabp7, Fam76a, Fgb, Ficd, Fkbp1a, FKSG49, Flvcr2, Fxyd7, Fyb1, Gab1, Glrb, Gnas, Got1,
Grik2, Grm5, HCG4, HLA-DPA1, Hnrnpd, Hoxa11, Hs1bp3, Iapp, Il1rl1, Il2, Kcnab3, Lama1, Nrl, Ldlrad4, Lmo7, LOC100124692, LOC652493, Lpin1, Lrrfip1, Mapk8ip2, Mapt, Pcm1, Mc2r, Mcfd2, Med7,
Mfn1, Mgst3, Mkrn2, Mkrn3, Msrb2, Muc2, Myd88, Myl4, Nf1, Nfatc1, Nfe2l2, Nle1, OR1F1, Pak2, Pard6a, Pcdh1, Pcdhb17, Pdlim4, Phtf2, Pik3c3, Ppp2r5d, Psma1, Ptger3, Ptpn3, Ptprd,
Ptprf, R3hdm4, Rab3gap1, Rabl6, Rad1, Rap2a, Rapgef1, RBM23, Rnaseh1, Rpl26-ps4, Rtf1, Saa4, Selenof, Serpind1, Shpk, Skic8, Slc15a2, SLC2A11, Slc2a5, Slc37a4, Smarcc1, Spam1, Spata2, SPIN2B, Sptlc2,
Stoml1, Stx17, Suclg2, Syk, Tbpl1, Tbx6, Thbs1, Tktl1, Tmem115, Tmem131l, Trex2, Ttc39a, U88968, Ubap2l, Ubl4a, Usp9y, Vcan, Vma12, Zfp37, ZNF415

Down-regulated or lower (103):
- Abcc9 (ATP-binding cassette, sub-family C member 9)
- Alms1 (ALMS1, centrosome and basal body associated)
- Alppl2 (alkaline phosphatase, placental-like 2)
- Angpt4 (angiopoietin 4)
- Ankrd1 (ankyrin repeat domain 1)
- Bbc3 (BCL2 binding component 3)
- Blzf1 (basic leucine zipper nuclear factor 1)
- C1ORF50
- Ccnc (cyclin C)
- Cd93 (CD93 antigen)
- Cd99 (CD99 antigen)
- Cda (cytidine deaminase)
- Cdyl (chromodomain protein, Y chromosome-like)
- Cers2 (ceramide synthase 2)
- Cfdp1 (craniofacial development protein 1)
- Chrm3 (cholinergic receptor, muscarinic 3, cardiac)
- Clic4 (chloride intracellular channel 4)
- Col5a3 (collagen, type V, alpha 3)
- Col7a1 (collagen, type VII, alpha 1)
- CTRB2
- Cyld (CYLD lysine 63 deubiquitinase)
- Dsc2 (desmocollin 2)
- Dusp4 (dual specificity phosphatase 4)
- Dyrk1b (dual-specificity tyrosine phosphorylation regulated kinase 1b)
- Dysf (dysferlin)
- Enpp2 (ectonucleotide pyrophosphatase/phosphodiesterase 2)
- Ensa (endosulfine alpha)
- Fbxo21 (F-box protein 21)
- Gas6 (growth arrest specific 6)
- Gas7 (growth arrest specific 7)
- Gatd3a (glutamine amidotransferase like class 1 domain containing 3A)
- Gfi1 (growth factor independent 1 transcription repressor)
- Golga7 (golgin A7)
- Gpd1 (glycerol-3-phosphate dehydrogenase 1 (soluble))
- Gpx1 (glutathione peroxidase 1)
- Gsr (glutathione reductase)
- Hadha (hydroxyacyl-CoA dehydrogenase trifunctional multienzyme complex subunit alpha)
- Hexim1 (hexamethylene bis-acetamide inducible 1)
- Hipk3 (homeodomain interacting protein kinase 3)
- Hnrnpm (heterogeneous nuclear ribonucleoprotein M)
- Hoxa5 (homeobox A5)
- Ide (insulin degrading enzyme)
- Ighg1 (immunoglobulin heavy constant gamma 1 (G1m marker))
- Ints7 (integrator complex subunit 7)
- Itgax (integrin alpha X)
- Itgb4 (integrin beta 4)
- Kcng1 (potassium voltage-gated channel, subfamily G, member 1)
- Kdelr2 (KDEL (Lys-Asp-Glu-Leu) endoplasmic reticulum protein retention receptor 2)
- Lgr5 (leucine rich repeat containing G protein coupled receptor 5)
- LOC100287275
- LOC100287515
- LOC284244
- Lsm14a (LSM14A mRNA processing body assembly factor)
- Marcksl1 (MARCKS-like 1)
- Mrpl9 (mitochondrial ribosomal protein L9)
- Mrps31 (mitochondrial ribosomal protein S31)
- NAT6
- Ndufa2 (NADH:ubiquinone oxidoreductase subunit A2)
- Nherf2 (NHERF family PDZ scaffold protein 2)
- Nif3l1 (Ngg1 interacting factor 3-like 1 (S. pombe))
- Notch1 (notch 1)
- Nqo1 (NAD(P)H dehydrogenase, quinone 1)
- Nr4a2 (nuclear receptor subfamily 4, group A, member 2)
- Nrp1 (neuropilin 1)
- Osbpl3 (oxysterol binding protein-like 3)
- Pdcd2 (programmed cell death 2)
- Pde4dip (phosphodiesterase 4D interacting protein (myomegalin))
- Pdlim5 (PDZ and LIM domain 5)
- Pex5 (peroxisomal biogenesis factor 5)
- Pnn (pinin)
- Ppp1r7 (protein phosphatase 1, regulatory subunit 7)
- Prkar1a (protein kinase, cAMP dependent regulatory, type I, alpha)
- Prr14 (proline rich 14)
- Ptpro (protein tyrosine phosphatase receptor type O)
- Rab17 (RAB17, member RAS oncogene family)
- Rab31 (RAB31, member RAS oncogene family)
- Rab7 (RAB7, member RAS oncogene family)
- Rangap1 (RAN GTPase activating protein 1)
- Rassf1 (Ras association (RalGDS/AF-6) domain family member 1)
- Rhd (Rh blood group, D antigen)
- Rps6kb1 (ribosomal protein S6 kinase B1)
- Rps7 (ribosomal protein S7)
- Rsrc2 (arginine/serine-rich coiled-coil 2)
- Setd5 (SET domain containing 5)
- Sfn (stratifin)
- Slc25a5 (solute carrier family 25 (mitochondrial carrier, adenine nucleotide translocator), member 5)
- Slc30a3 (solute carrier family 30 (zinc transporter), member 3)
- Slc6a15 (solute carrier family 6 (neurotransmitter transporter), member 15)
- Smad2 (SMAD family member 2)
- Sox9 (SRY (sex determining region Y)-box 9)
- Spen (spen family transcription repressor)
- Syt17 (synaptotagmin XVII)
- Tm4sf1 (transmembrane 4 superfamily member 1)
- Trappc3 (trafficking protein particle complex 3)
- Ube3a (ubiquitin protein ligase E3A)
- Usp34 (ubiquitin specific peptidase 34)
- Vegfa (vascular endothelial growth factor A)
- Wdhd1 (WD repeat and HMG-box DNA binding protein 1)
- Xpa (xeroderma pigmentosum, complementation group A)
- Xrcc5 (X-ray repair complementing 5)
- Yy1 (YY1 transcription factor)
- Zfp24 (zinc finger protein 24)
- ZNF184

Gene set: hnf1b 16297991 hek293 embryonic gof mouse gpl96 gds1499
Study: GDS1499
